Organism: Homo sapiens
Source: Harmonizome dataset Carcinogenome Chemical Perturbation Carcinogenicity Signatures
Set type: small molecule perturbation
Association: gene-small molecule perturbation associations by differential expression of gene following small molecule perturbation
Measurement: gene expression by L1000 assay

Increased expression (21):
- SPAG4 (sperm associated antigen 4)
- ADAM10 (ADAM metallopeptidase domain 10)
- RRS1 (regulator of ribosome synthesis 1)
- TIMM22 (translocase of inner mitochondrial membrane 22)
- DYRK3 (dual specificity tyrosine phosphorylation regulated kinase 3)
- LSR (lipolysis stimulated lipoprotein receptor)
- CRELD2 (CRELD disulfide isomerase 2)
- EPHB2 (EPH receptor B2)
- ST3GAL5 (ST3 beta-galactoside alpha-2,3-sialyltransferase 5)
- SQOR (sulfide quinone oxidoreductase)
- NSDHL (NAD(P) dependent 3-beta-hydroxysteroid dehydrogenase NSDHL)
- COMP (cartilage oligomeric matrix protein)
- AGPS (alkylglycerone phosphate synthase)
- DDX42 (DEAD-box helicase 42)
- PRKAA1 (protein kinase AMP-activated catalytic subunit alpha 1)
- MUC4 (mucin 4, cell surface associated)
- BCCIP (BRCA2 and CDKN1A interacting protein)
- GABPA (GA binding protein transcription factor subunit alpha)
- OLFML2B (olfactomedin like 2B)
- TXNL4B (thioredoxin like 4B)
- TMEM147 (transmembrane protein 147)

Decreased expression (22):
BASP1, TUBB6, PMM2, PIK3C2B, HSPA8, YME1L1, SLC7A5, TIMP1, LAP3, STUB1, ABCF3, CRK, TERF2IP, VDAC1, CCNB2, ZNF430, DYNLT3, CCNB1, PIP4K2A, CD320, ANXA2, IL2RB

Set: CRCGN016_MCF10A.WT.HP_24H:C12
pcb126 with tbt perturbation at 24 h in MCF10A.WT.HP (Carcinogenome)
